CPC006 A375 24H-BRD-K35716340-12.0
Homo sapiens, Enrichr library LINCS L1000 Chem Pert

Set type: genes differentially expressed after treatment with a drug or compound
Resource: https://clue.io/

Up-regulated or higher (31):
STXBP1, CCND2, DSP, CEP76, ZNF83, UBQLN2, APOE, ODR4, DECR2, EI24, ELAVL2, FAM163A, DTL, AURKA, GNL3L, TAFAZZIN, AKR1C3, CNOT4, DGCR6L, ENC1, DDB2, CYP2A7, NR1H2, SMNDC1, CCDC177,
ELK4, CYP2E1, PTK2B, ITFG2, ELOVL6, P4HA2

Down-regulated or lower (23):
CCDC33, CCNC, COCH, FOXG1, DUSP3, DCPS, DCP1A, ADGRE5, CALR, TAF6, PEBP1, ID4, CCDC40, ADCY2, NPAS2, BBIP1, CPSF7, RRN3, DLD, APPBP2, CES3, CNOT6, GYG2
